Organism: Homo sapiens
Source: Harmonizome dataset NIBR DRUG-seq U2OS MoA Box Gene Expression Profiles
Set type: drug perturbation
Association: gene-drug perturbation associations by differential expression of gene following drug perturbation
Measurement: gene expression by RNA-seq

Increased expression (237):
LCE1C, GPX1, CST3, LAGE3, KISS1, ATP6V0B, TIMP1, PHLDA2, PGLYRP2, FDXR, TAGLN3, CDPF1, LCE1E, KRT17, CSRP1, HRNR, CLTB, CSF3, NECTIN4, ISG15, CIB1, MYL6, SUGCT, LGALS7B, MZT2A,
SERPINA6, LAPTM5, RPS5, IER3, RHOG, PDE6G, SAA2, RPS15, AGTRAP, PADI4, LY6E, GRHL3, SDC4, MIMS2, RPL28, PHLDA3, PDZK1IP1, TENM4, S100A6, CSF2, INSL4, GSDMD, MZT2B, RFNG, ZP4,
LRP10, TMEM134, GRINA, CHPF, SELENOM, LRRC8A, NNMT, FXYD2, SLC48A1, GDF15, GSTP1, OBSL1, LINC02762, SDSL, CYSRT1, IDH2, TMEM205, GALE, ID3, CXCL8, SERPINB2, BCL7C, IFI27L2, GPNMB, SPHK1,
KRT34, MDK, GAST, AGPAT2, SULF2, RRAD, PHACTR3, RNASEK, SYTL3, NTPCR, VAMP5, NPDC1, CD300C, GRN, CRYAB, SERF2, FLYWCH1, FXYD5, C3, UBA52, MT2A, RPS27L, RPS9, FKBP1A, GPX4,
NENF, IL32, PGF, KRT15, SMOX, NINJ1, C1orf122, FKBP2, ITIH5, DCXR, KRTAP2-3, ABHD14B, PRCD, RNASE7, IL4I1, WDR45, PLK3, LHX5, RELB, PPY, SSR4, C19orf33, IL11, BDKRB1, FAU,
GOLT1A, CCL3, MAFK, SYTL1, SCG5, POLD4, HOMER3, NUDT22, KRTAP2-2, RNASEH2A, AK1, TRIP6, IL1A, TMEM160, SACK1H, COL17A1, PI3, CYFIP2, MYL2, AREG, ARRDC1, FES, PSMB8, CASP4, NUDT8,
GSTK1, HMOX2, CARD19, IFITM3, CNFN, SIRT2, TUBG1, MFGE8, APLP1, SERTAD1, STARD10, TP53I3, CCND3, MYLK, EBI3, CKB, ITGA2, HDAC5, PNKD, NUPR1, PHPT1, C19orf81, ASTN2, DNPH1, HAPLN3,
CD82, SLC52A1, KRT81, ATP6V1F, COX8A, PLLP, CIAO2B, GPAA1, NR4A1, TGM2, SMPD1, IQANK1, C11orf24, DDTL, SQSTM1, CLN6, MIEN1, SLC52A2, IL2RB, TSPAN1, BEX2, NDUFA13, TADA3, BDH1, IFITM2,
PTPMT1, DRAXIN, NDUFB9, GLRX, B3GNT5, SAA4, TRAF1, TGFA, BLVRB, TOM1, DEPP1, SDC1, PDLIM4, BEST3, MLF2, KANK3, SPNS1, FAM120C, SH3BP5L, RHOF, LAMA1, ATOX1, PRAF2, ZBTB7B, SYNGR1,
BLCAP, ZDHHC12, RPUSD3, NT5DC4, ESM1, TSTD1, C12orf57, BAX, CAMK2N2, ARPC4-TTLL3, FSCN1, SLC38A10

Decreased expression (225):
DHRS2, TPM1, PTMA, TMSB4X, HSP90AB1, CLPTM1L, TUBB, RAN, SCD, ANXA2, RBM3, NPM1, HNRNPD, DNAJC5, HNRNPA2B1, ACTG1, BMP4, DHX9, EIF4A2, YBX1, KPNB1, KNSTRN, ANP32B, SNRPG, TFDP1,
HNRNPA1, HNRNPC, CDC20, TPT1, NAP1L1, SRSF2, KHDRBS1, SNX5, RHOA, RHOBTB3, KRT10, HNRNPAB, ILF2, DGCR8, HMGB2, CCT6A, PRAME, MCM3, AHNAK, PGRMC1, MCM6, RPL22L1, SRSF3, PCBP1, EBNA1BP2,
HDAC2, RBM39, ANP32A, HNRNPM, STMN1, HDGF, HNRNPF, IMPDH2, RNF187, POTEF, SKA2, HNRNPU, KRT80, CFDP1, CDKN3, DDX17, NACA, HNRNPDL, MAGOHB, PAICS, SRSF7, RPL27, SRSF9, EZR, LRRN1,
PRRC1, LUC7L, EIF4G2, TMEM203, HSPA1A, UBE2E3, GPC6, NMT2, KDM3B, MRFAP1, MORF4L1, TUBA1C, TCF25, NONO, CCT5, RBM14-RBM4, ZNF580, MRPL20, HAPLN1, BZW1, PCMT1, CIRBP, SLC25A3, SERPINH1, SF3B3,
KRIT1, TMEM45A, KTN1, CLIC4, PLK1, RBM6, PDXK, XRCC6, HNRNPH1, HSPA5, MRPL48, CTBP2, JPT1, MATR3, TARDBP, PIF1, ENOPH1, SSRP1, GADD45B, NACA2, SET, PCLAF, PPM1A, TMEM14B, IRF2BP2,
TRIO, HSPA8, CALM2, CITED2, APEX1, XPO1, CNBP, NUCKS1, VCP, SUMO2, TOMM20, MYH9, DNAJA1, RAI1, GNAI3, ZXDB, KIF2C, SMC4, SLC7A11, ENO1, CCNB1, GNB1L, ATG5, LMCD1, LMNB1,
RCC1, MCM5, PDHX, PRELID3B, NOP56, METTL5, TMEM200C, SON, ARL6IP1, PSRC1, CCDC167, AXL, RHEB, EIF5, PLCXD1, TPI1, ZFP36L1, PRDX1, RBM10, MAGEA12, EIF1, ANP32E, CSE1L, PALLD, DUT,
EBPL, SMIM10L1, CCNJL, SREBF1, PTOV1, NTM, RPL5, CYCS, RPL23, UXT, CHD4, PGK1, SGCE, EEF1A1, GINS2, PRPF19, GPATCH8, TFG, LDHA, ITGA3, MAML1, EWSR1, ID1, MPHOSPH9, EDARADD,
ZNF544, SSR1, ITGB1BP1, PPIL1, CKS2, RTCB, OSBP, C8orf88, DCBLD2, COL8A1, DLGAP5, MRGBP, NUP54, KIF20B, RTCA, UMAD1, NUFIP2, FSTL1, CTR9, BMS1, ATP5F1A, HYLS1, WDR3, YWHAB, GLS2

Gene list: BF-10-IO69_10uM
Dose=10uM, Gemcitabine, DNA Damaging Agent;Ribonucleotide Reductase inhibitor targeting SLC29A1, SLC29A2, RRM1, RRM2, TYMS, SLC29A3 (Novartis, 60750)
Link: https://pubchem.ncbi.nlm.nih.gov/compound/60750
